Set: MGS1461 Murine skel musc pan PPAR agonist 20mgkg v untreated GSE31561
Species: Mus musculus
Database: Enrichr library SysMyo Muscle Gene Sets
Study: GSE31561
Set type: genes differentially expressed in disease samples or models against controls
Resource: http://sys-myo.rhcloud.com/

Up-regulated or higher (191):
Tnfrsf12a, Ephx2, Nop58, Myh3, Map3k6, Ccdc162, Elovl3, Actn2, Nfkbia, Kcnc2, Runx1, Lipg, Sox11, Rgs19, Tacc2, Mymk, Slc27a1, Pank1, Casp8, Prodh, Vgll2, Slc35f5, Idh3b, Cnksr1, Micall1,
Eef2, Dnah11, Atp9a, Hsd17b12, Depp1, Cat, Gadd45a, Idh2, Mak16, N4bp2l1, GM16586, Bdnf, Tor2a, Kyat3, Plin5, Tut1, Casq2, Btnl9, Paip2b, Abcg1, Tmigd1, Ctnna1, Tns2, Dhrs4, Dnajb6,
Gk, Tmem202, Adtrp, Stc1, Mc5r, Srxn1, Acox1, AIM1, Capn2, Ube4a, Slc38a1, Mocos, Sesn1, Mapkapk3, Frrs1, Sprr1a, Rlim, Ucp1, Pmm1, Rmdn3, Nfe2l2, Il4ra, Nxpe3, Ctla2b, Trim25,
Wdr45, Ehhadh, Ift81, Rfwd3, Dclk1, Mcl1, Ptpn12, Gjb2, Fam107a, Mthfd1l, Bkgd, Enc1, Hspa8, Aif1l, Per1, Zwint, Saa3, Tubb6, Cth, Myc, Acacb, Ctdp1, Art5, Slc20a2, Chrna2,
Daxx, Sec16a, Eda2r, Mt1, Sec31a, Lpcat3, Tsr1, Ampd3, Chil3, Ctdsp2, Poln, Retreg1, Baiap2l1, Osgin1, Svep1, Rbpms2, Atp6ap2, Tgif1, Kcnk1, Flnc, Akirin2, Sorbs3, Btg2, Slc10a6, Cebpd,
Was, Timp1, Apold1, Zfyve1, Cd300lg, Retsat, Adam12, Bsdc1, Cyp27a1, Xrcc3, Abi3, Ca4, Plaur, Pole, Gm20632, Pik3r5, C920006O11Rik, Slc25a34, Dmxl2, Slc25a22, Cul4b, Gbe1, Cerk, Angptl3, 2900093K20Rik,
Mt2, Tbc1d15, Bltp3b, Lrrc2, Gm13487, Golgb1, Ctla2a, Syne1, Ddx56, Gak, Acot1, Otop1, Fbxo32, Gclc, Gramd1b, Slc43a2, Tcf23, 2410006H16Rik, Cebpb, Flacc1, Mphosph10, Ccnl1, Npc1, Ltbp2, Mast3,
Klf2, Chkb, Rin1, Cdc42se1, Zbtb11os1, Dusp5, Tmbim1, Grhl1, Msln, Bub1b, Twf2, Hmox1, Arpp21, Klb, Arhgdig, Pnpla2
